# CPC004 HCC515 24H-rhamnetin-10.0

Organism: Homo sapiens
Source: Enrichr library LINCS L1000 Chem Pert
Set type: genes differentially expressed after treatment with a drug or compound
Resource: https://clue.io/

Up-regulated or higher (55):
AMZ2, APMAP, APOBEC3A, ASB4, ASRGL1, ATP6V0A1, CCDC30, CCND2, COL8A2, CYP2E1, DECR2, DUSP11, EDA2R, FAM234B, FBXO9, FGFR4, FMO5, GNAI3, GOLGA1, H2BC8, HTR5A, IFT122, IGF2R, IGFALS, IGHM,
IL16, INF2, ING1, INTS9, ISG20, KBTBD11, LOC100288594, MSX1, MYCBP2, NCKAP1, NPR1, NR0B1, NR0B2, P2RY2, PGAM1, PLXDC1, PPP1R14B, PPP2R1B, PTK2B, PTPN21, RAB11B, RFPL2, RFX1, RPL18, SLC22A1,
SLC27A3, SLC3A2, TBC1D1, THAP11, USP22

Down-regulated or lower (83):
ABCA5 ACKR4 ADCK2 AKIRIN2-AS1 AKR1A1 AKTIP ANKRD12 ANXA11 APOOL APRT ARHGAP25 ARHGAP33 ASAP3 ASB4 ATG3 ATP1A1 ATP2A3 ATP5PD ATP6V0A2 ATXN7L1 BABAM2 BDH2 CACNB1 CD81 CGREF1
CLEC7A COMT COPS8 CPS1 CPS1-IT1 CSGALNACT2 CSNK2A1 CSPG4 DHRS2 DICER1 DIDO1 DNAJA2 DNAJC4 DOCK5 DPYD DRD1 EDEM3 EIF5A EP300 ERG ERG28 ESRP2 ETF1 ETS2 FASTKD1
FXYD5 GABRA4 GFAP GSTZ1 GYG2 HBB HCN2 HESX1 HFE HHEX HLF HOXA6 HPCAL4 IER3IP1 IFT81 IL1R1 KRAS LILRB3 NOL3 PHKB PRKCI PTGS1 PTK2B RASGRF1 SHC1
SOX4 TMEM267 TNFRSF4 WIPF2 XBP1 ZNHIT2 ZSCAN12 ZYX
